TTC39C
Homo sapiens, CM4AI KOLF21J CRISPRi Gene Perturbation Atlas, Harmonizome

Up-regulated genes (269):
KLK7, SIGLEC15, CFAP119, SCRT2, HLF, ELOA2, ACP4, MAGEB3, CAPS, PRICKLE4, MS4A4A, NKPD1, CLDN14, ETV2, OR2T8, LRRC61, XCL1, TRIM37, NPIPA3, SLC6A3, TMEM88, DBX2, LDB3, PHYHIPL, SAMD4B,
LAX1, OVOL1, FCN3, CATSPERH, ARSL, LDHAL6B, C19orf67, TRPM1, APOL3, ZNF503, LRRC27, NPFFR1, RGPD4, TMEM213, IL4I1, ACOT1, MYADML2, MACROH2A2, CST6, PAX6, ANGPTL8, LMOD3, FZD1, TPH1, BTG4,
CYP3A43, CASS4, CFAP61, LY6G5C, KLK4, SRPK3, TMEM255A, PDZD9, H3-5, DLX3, TSNAXIP1, PIWIL1, TMEM132E, OR2A5, HMGCS2, LY6G6C, TUBB8, COX6A2, LAMA5, C1orf146, SMIM31, CAVIN2, NOTO, CD8B2, HRH1,
MELTF, LOC124905976, IER5L, PSTK, SDR42E2, COL17A1, LYPD5, SLC29A2, DDX17, TEX38, IFT25, NPIPB2, GALNT5, POSTN, MPIG6B, DNAJC5G, RUNDC1, NPIPB7, RGSL1, HSPB9, MEGF6, MCEE, GNAT3, ZNF396, PAX3,
LIX1, HNRNPDL, SIRT1, MZB1, SH3RF2, LTB, HOXC13, CCDC68, TNFSF18, CDC20B, APOA2, SIX3, CD22, HBZ, LY96, NBEAL1, SAMD15, SERPINB11, ABCA4, HDAC1, MYO16, SH2D4B, AVP, ECE2, UBE2U,
MAP3K19, BTNL2, BTNL9, EYA4, VAV1, MSX2, TMEM121, CD68, NPFF, SERPINE3, ZC3H11C, GFOD1, RTN4RL1, MAEL, VCX3A, C9orf50, EOLA1, SOX14, TEX13C, CFAP99, TNS4, LGMN, FAM221B, EXOC1L, CLEC1A,
COXFA4, CD44, FOXO6, LRG1, THOC1, FBLN5, BSX, TYR, ASGR2, PRDM1, SOFU1, B4GALT2, CD1D, OPRK1, CENPE, TAS2R46, TNFSF8, GPR37L1, HUS1B, RAX, GNAT2, RUMY4, RAB44, SHOX2, TMEM31,
APOBEC1, MARCHF2, CIITA, CENPC, SNAPC3, RBM15B, RSPO3, CCL1, TCAF1, SLC61A1, SIGMAR1, F2, ATOH1, PIH1D2, CCDC198, C17orf100, NPTX2, RAC1, CDHR4, TULP2, THPO, ABCA6, IYD, TH, TTLL9,
CCN6, WDR38, TIPARP, CFH, CYP2C8, LITAF, PHACTR1, SULT1A2, SERF1A, TBPL1, ZNF462, SRL, MARF1, PNMA8B, CYP2C19, SMPX, CCDC17, SPAM1, PKP1, MGAT4B, MYF5, ULK1, GUCD1, PCDHGA3, UBQLNL,
SYTL3, SPHK1, OR14A2, ARRDC5, SEC14L1, EXTL2, LIPN, MUC16, TAB3, RGS22, ZNF804B, NUTM1, NCBP3, TRIM54, GBP1, TLN1, GPR22, POLE4, ADAM18, SEC14L3, ALAS2, PARP10, OR8D4, GTF2A1L, ORM1,
GPR33, HP, SDR16C5, ADTRP, CD28, LDHAL6A, TRPV3, BCL2L1, CD5, ANKRD9, BNIP5, TEKTL1, AXDND1, EOMES, IL12A, ANKRD33B, CHRNB3, OR52N2, OR2A2
